Markers Of Parahippocampal Gyrus, Bank Of The Cos In Parahippocampal Gyrus PMID22996553
Mus musculus, Enrichr library HDSigDB Mouse 2021

Study: PMID:22996553
Set type: gene signatures collected for Huntington's disease research
Resource: https://www.hdinhd.org/

Genes (16):
Necab2 Pln Capsl Prl Avp Myb Actg2 Acta2 Ccdc62 Boc Myh11 Tyrp1 Lamp5 Fezf1 Grp Cd36
